Set: Rna-Deep Dy2J Lama2-Cmd Model GSE126416 1
Species: Mus musculus
Database: Enrichr library RNAseq Automatic GEO Signatures Mouse
Study: GSE126416
Set type: genes differentially expressed between conditions of a GEO RNA-seq study

Up-regulated or higher (250):
9530068E07Rik, Acly, Acta2, Adgre1, Adprhl1, Ahnak2, Aif1l, Akr1b8, Ampd3, Anxa2, Anxa4, Anxa5, Arap1, Arf4, Arf6, Arhgap24, Arl6ip5, Armh4, Arpc1b, Atosb, Atp1a1, Atp1b4, Atp2a2, Atp8b1, Atp9a,
Bex1, C1qa, C1qb, C1qc, C3ar1, Camta1, Carhsp1, Casq2, Ccl8, Ccm2, Ccna2, Cd63, Cd68, Chrna1, Chrnd, Cilp, Ckap4, Clic4, Col28a1, Col8a1, Cotl1, Cox8a, Cpne2, Crip1, Csrp3,
Cstb, Ctss, Ctsz, Cx3cl1, Cxcl16, Cyb5r3, Cybb, Cyfip2, Dbn1, Dclk1, Dhdds, Disp2, Dpt, Dpysl3, Dusp18, Dynll1, E2f2, Eda2r, Efemp2, Egr1, Ehd4, Eid1, Eln, Elovl6, Erdr1x,
Esrrg, F2r, Fam110d, Fam171b, Fbln7, Fcer1g, Fcrl2, Fgd3, Fgfrl1, Fhl1, Fhl2, Fos, Fyb1, Gas2l1, Glipr2, Gm10600, Gm16867, Gm21451, Gm26992, Gm2a, Gpnmb, Gusb, Hexa, Hexb, Hk1,
Hmcn2, Hmgn2, Hsd17b12, Hsp90b1, Hspa5, Hspb7, Icam1, Idh2, Ier3, Ifi211, Igf2, Inpp4b, Jund, Kcnn3, Krt8, Laptm5, Lbh, Ldlrad3, Lgals3, Lgmn, Lima1, Lmna, Loxl1, Lyz2, Maged2,
Manf, Map1b, Mcm6, Mfap4, Mfap5, Mgp, Mki67, Mpeg1, Ms4a6c, Ms4a7, Mt3, Mvp, Myh10, Myh2, Myh3, Myh7, Myh8, Myl12a, Myl2, Myl3, Myl4, Myl6b, Mymk, Myog, Myom3,
Myoz2, Nav2, Ncam1, Nckap1l, Ndrg4, Nfkb2, Nlrc3, Npas2, Nuak1, Olfm1, Osbpl3, Otulin, P3h2, Panx1, Paqr7, Pcdh7, Pcdhga8, Pcsk5, Pdia3, Pdia4, Pdia6, Pdlim1, Pgam1, Pgd, Plac9,
Plekhh1, Plekho1, Plp2, Postn, Ppia, Ppp2r5a, Prelid1, Prnd, Prune2, Ptms, Pttg1, Rab11fip5, Rab15, Rab32, Rbp1, Rgs10, Rgs2, Rhoc, Rps12-ps9, S100a10, S100a13, Sdf2l1, Serpinb1a, Serpinb6a, Serpinb8,
Serpinh1, Sfrp4, Sgms2, Sh3bgrl3, Sh3pxd2b, Shisal1, Sirpa, Slc37a2, Slc43a2, Slc4a3, Slc66a2, Slc6a17, Sln, Smtnl1, Tagln2, Tceal7, Tgtp2, Tiam2, Tkt, Tlr2, Tlr4, Tmem119, Tmem158, Tmem176a, Tmem176b,
Tmsb10, Tmsb4x, Tnc, Tnfrsf23, Tnnc1, Tnni1, Tnnt1, Tnnt2, Top2a, Tpm3, Tpm4, Tppp3, Trim47, Tspo, Ttc9, Tuba1a, Tuba1b, Tubb2a, Tubb2b, Tubb5, Tubb6, Twsg1, Uchl1, Vgll2, Zfp703

Down-regulated or lower (250):
Bhlhe41, As3mt, Tmpo, Slc37a4, Zfand5, Itga4, Ampd1, Atg4a, Svip, Nt5c1a, Fzd4, Stat5b, Klhl21, Aldh1a1, Ankrd28, Ighm, Dach1, Cyp27a1, Ppm1l, Eif4ebp2, Gm10182, Atpaf1, Snrpn, Maob, Pde4a,
Lgr4, Plaat1, Eef2k, Padi2, Hlf, Slc7a2, Zfp654, Smtnl2, Sema6c, Eif2s3y, Slc25a12, Asrgl1, Ube2g1, Smarcd3, Slc2a4, Setd7, Sfxn5, Kbtbd12, Wnk2, Pdp1, Slc2a3, Zc3h6, Hipk2, Nnt, Pygm,
Ramp1, Scn4a, Map2k6, Sh3rf2, Aldh5a1, Dhrs7c, Ccdc91, Gm5472, Srpra, Bltp2, Mtr, Dynlt1b, Tmem109, Cecr2, Pdpr, Mlf1, Abcd2, Art3, Dusp7, Gpd2, Osbpl6, Tigar, Cdnf, Mtus1, Zfp652,
Col4a4, Jph1, Xpr1, Kcnj12, Hr, Rev3l, Dennd4b, Cacna2d4, Eml1, Msrb3, Kcnn2, Zfp773, Adcy2, Tfrc, Smyd2, Arhgap20, Orai1, Kcng4, Vps33a, Plcd4, A930018M24Rik, Pvalb, Styx-ps, Sorbs2, Atl2,
Pgm2l1, Ssx2ip, Cntfr, Ago4, Efcab6, Eya4, C7, Lifr, Klhl33, Cog6, Stxbp4, Dglucy, Tiam1, Adi1, Rasgrp3, Nt5dc3, Mylk2, Cbfb, Lama2, Calm3, Fgfbp1, Lrrc20, Ddx3y, Mstn, Phka1,
Tars3, Stx17, Fam131a, Cd59a, Deptor, Trim24, Raver2, Lrrc14b, Eepd1, BC023105, Tmtc1, Jak2, Cmss1, Fbxo3, Agl, Zfp354a, Gpcpd1, Tmem52, Ppp1r1a, Gm10052, Mpp3, Satb1, Pgm2, Syngr1, Mtfp1,
Epm2aip1, Mdga1, Myo5c, Dnajc28, Camk2a, Slc40a1, Lgalsl, Rab12, Wwp1, Ccdc6, Tmcc2, Cdc14a, Gm5898, Rbfox1, Fsd2, Abcc4, Plin3, Npc1l1, Tnip1, Ankrd9, Zfyve9, Rabep2, Dbp, Tmem72, Ulk1,
Pitpnc1, Clcn1, Arfgap2, Mospd1, Krabd3, 5730455P16Rik, Atcay, Prkab2, Nrep, Ccdc85c, Odc1, Alad, Col24a1, Afdn, Nr1d2, Npc1, Ubxn2a, Magix, Scn4b, Casq1, Kdm5d, Nup210, Gpd1, Smco1, Amd1,
Suclg1, Ccdc9b, Ppp1r3a, Sec61a2, Smox, Abcc9, Gdap1, Acsl3, Gm7381, Zfp966, Ano5, Zyg11b, Mylk4, Adcy9, Clcn3, Cacna2d1, Ppp3cb, Tef, Metap2, Lpin1, Bltp3a, Txnip, Tmem170b, Asb18, Rab4a,
Dele1, Gclm, Rcsd1, Ube2d-ps, Exoc6, Eif3j1, Dop1b, Rnf150, Lmbr1, Tmem143, Coq9, Klhl23, Fhl3, Nudcd3, Tmem201, Map2k4, Atp2b3, Apbb2, Tmem233, Gpt2, Dnajc27, Frat2, Wdfy1, Cdk19, Vldlr
